Organism: Homo sapiens
Source: Enrichr library LINCS L1000 Chem Pert
Set type: genes differentially expressed after treatment with a drug or compound
Resource: https://clue.io/

Up-regulated or higher (47):
- XPNPEP2 (X-prolyl aminopeptidase 2)
- PIP (prolactin induced protein)
- HMGA2 (high mobility group AT-hook 2)
- ABCC5 (ATP binding cassette subfamily C member 5)
- PLEKHH3 (pleckstrin homology, MyTH4 and FERM domain containing H3)
- QKI (QKI, KH domain containing RNA binding)
- PTPN13 (protein tyrosine phosphatase non-receptor type 13)
- TJAP1 (tight junction associated protein 1)
- KCNK15 (potassium two pore domain channel subfamily K member 15)
- COMMD8 (COMM domain containing 8)
- PIP4K2A (phosphatidylinositol-5-phosphate 4-kinase type 2 alpha)
- ARHGAP22 (Rho GTPase activating protein 22)
- NR0B1 (nuclear receptor subfamily 0 group B member 1)
- GJB3 (gap junction protein beta 3)
- PSG1 (pregnancy specific beta-1-glycoprotein 1)
- PATJ (PATJ crumbs cell polarity complex component)
- ARHGAP19 (Rho GTPase activating protein 19)
- ZNF329 (zinc finger protein 329)
- ITGA2B (integrin subunit alpha 2b)
- IL16 (interleukin 16)
- CDC42EP4 (CDC42 effector protein 4)
- UBR7 (ubiquitin protein ligase E3 component n-recognin 7)
- WASHC3 (WASH complex subunit 3)
- DTNA (dystrobrevin alpha)
- ADA (adenosine deaminase)
- CCDC30 (coiled-coil domain containing 30)
- HAVCR1 (hepatitis A virus cellular receptor 1)
- PPFIBP2 (PPFIB scaffold protein 2)
- MAGOHB (mago homolog B, exon junction complex subunit)
- PRR14L (proline rich 14 like)
- KRIT1 (KRIT1 ankyrin repeat containing)
- KCNMA1 (potassium calcium-activated channel subfamily M alpha 1)
- DUT (deoxyuridine triphosphatase)
- COCH (cochlin)
- PSG3 (pregnancy specific beta-1-glycoprotein 3)
- ITCH (itchy E3 ubiquitin protein ligase)
- HUS1 (HUS1 checkpoint clamp component)
- PXMP2 (peroxisomal membrane protein 2)
- RBM34 (RNA binding motif protein 34)
- NOS2 (nitric oxide synthase 2)
- DYNLT3 (dynein light chain Tctex-type 3)
- PPIA (peptidylprolyl isomerase A)
- FKBP1A (FKBP prolyl isomerase 1A)
- NR0B2 (nuclear receptor subfamily 0 group B member 2)
- TBC1D1 (TBC1 domain family member 1)
- LOC100508797
- ATP9A (ATPase phospholipid transporting 9A)

Down-regulated or lower (32):
ASAP3, TJP1, GSTZ1, FYN, GATA3, ERBB3, AQP1, DRD1, IGFBP1, ZNF821, GP2, ZNF862, GRIP2, ABCC3, CACNB1, KCTD5, BBX, BTBD7, ABHD2, CCL13, BGN, DDR1, ARID1A, HLA-F-AS1, PLXNA1,
ALX3, ADARB1, PTPN12, DHRS12, UBE3C, CAPRIN2, QTGAL

Set: CPC009 HEPG2 6H-azithromycin-10.0
